Gene set: Betazole
Species: Homo sapiens
Database: Enrichr library LINCS L1000 Chem Pert Consensus Sigs
Set type: genes differentially expressed after treatment with a drug or compound
Resource: https://maayanlab.cloud/sigcom-lincs/#/Download

Up-regulated or higher (247):
ACE2, ACKR3, ADAM28, ADAMTS3, ADH1B, ADIPOQ, ADRB2, AK4, ALDH1A3, ALDH1L1, AMACR, AOX1, AP1S2, APOA1, AQP3, ARG1, ARL5A, ASAP2, ATOX1, ATRX, BAALC, BAG1, BARD1, BAZ1A, BAZ2B,
BBOX1, BMP7, C1QTNF3, C2CD2, CALD1, CALML5, CANT1, CAP2, CARMIL1, CASP2, CCL19, CCR2, CD1E, CD320, CD36, CD59, CDH2, CEACAM6, CHL1, CHPT1, CHRDL1, CLCA2, CLCA4, CNR1, CPVL,
CREBZF, CSRP2, CST3, CTNNA2, CTSC, CXCL12, CXCL14, CYTL1, DAAM1, DCLK1, DDX42, DEFA5, DEFA6, DKK3, DLX2, DMD, DNAJB9, DNAJC1, DNM1L, EAPP, EDNRB, EIF2S3, EIF5A, EMX2, ERGIC2,
ETNPPL, FABP1, FABP4, FABP6, FBXO11, FCER1A, FERMT2, FGF13, FGFR3, FHL1, FKBP11, FKBP5, FXYD3, GAP43, GLUL, GOLT1B, GPR37, GPR87, GRIA2, HDGFL3, HEY2, HIGD1A, HIPK3, HPD, HYOU1,
ID4, IFRD2, IGFBP5, IL33, ISG20, ITGA6, ITGB3, ITGB8, ITIH5, ITPR2, KANK1, KHDRBS3, KLF4, KMT5A, KRT20, KRT6A, L1CAM, LAP3, LEF1, LEPROT, LRIF1, LRPPRC, LRRC19, LTF, MAFB,
MAGEA12, MAP7, MED1, MEOX2, MFAP3L, MMP10, MMP3, MS4A4A, MS4A6A, MSL1, MSRB2, MUC2, NDN, NEBL, NEMP1, NME4, NMI, NPTX2, NPY1R, NRCAM, OSBPL10, PAH, PAK1, PCK1, PCOLCE2,
PDGFA, PDK1, PDZD2, PEX3, PLA2G2A, PLAT, PLCB4, PLK1, PLP1, PLPP1, PLTP, PMEPA1, POLA2, PPP3R1, PRPS1, PSCA, PTH2R, PTPRZ1, PYCARD, PYROXD1, QPRT, RAB11FIP2, RAB21, RAD51AP1, RBMS1,
RBP4, REG1A, REG3A, RHOB, RND3, ROBO1, RRM2, S100A7, S100P, SALL1, SAMHD1, SCAF11, SCAF8, SCGB2A2, SDC2, SECTM1, SELENOP, SERPINA3, SERPINB5, SERPINF1, SERPING1, SHMT1, SLC12A1, SLC25A13, SLC27A3,
SLC2A10, SLC35D1, SLC44A4, SLC6A14, SLC6A15, SMC1A, SOSTDC1, SOWAHC, SP110, SPAG6, SPINK4, SPINK5, SPOCK1, SPTBN1, SRI, SRM, SRP72, SSR3, ST3GAL4, ST6GALNAC2, STAP2, STIMATE, STOM, TCN1, TF,
TGFBI, THBS1, TLR4, TNC, TNFRSF12A, TNFSF10, TPD52L1, TRAF5, TRIB2, TRIM14, TRIM22, TRIM29, TSPAN1, TXNDC9, UGT2B4, VAMP8, WASHC4, WNT5A, ZBTB16, ZNF512B, ZNF750, ZNF91

Down-regulated or lower (247):
QSOX1 RTL8C RPS17 TNK2 PLAUR MMP11 KLK10 EIF1AY CCDC68 ALOX5AP SERPINB9 DEFB1 UCHL1 FGR HLA-F KCNJ2 DGCR8 THAP11 PDGFRB MYO6 HEATR1 NUP85 FTH1 LTBP3 TSPAN4
AZU1 GNG4 GOLM1 MYRF GPATCH8 FN1 NBL1 LCP1 XCL1 PRKCA SQOR TMPRSS3 APOC1 TERF2 APBB2 SELENOW BCL3 PEG3 SMCO4 GTPBP8 PAPSS2 TMSB15A CX3CR1 FCGRT VTCN1
CPOX CDKN2C GIMAP4 VEGFA NR4A2 PFN2 JUNB TM4SF1 NMU SGCD GRP FBP1 FBXW12 STEAP1 RRAS2 YWHAH ISLR AKR7A2 STEAP3 HOOK2 RGS1 CA2 KDM5D CDC42BPA SLC12A8
BTG2 STC2 NAV3 IFT57 ZNF160 PBX3 PTPRE ALOX5 TFPI2 CDH1 CDR2L PLEKHM1 FAM13A GPR107 NOL3 ITGAM HLA-C SESN1 PTN SVIL MOSPD1 KLK13 DGKZ CHI3L1 SLCO4A1
DSG2 RPIA SUSD4 MB CLEC11A UBQLN2 ITM2A GEM ITGB1 IL2RB BSPRY TOB2 PKM TTC3 TPST2 TSPAN15 LCN2 COL5A1 COL1A2 LGALS3 COL6A3 PTP4A3 ELF3 TM4SF4 CCL4
PCSK5 NLRP2 PLAC8 IGFBP4 NT5E COL6A2 A2M IL32 OAZ1 MYBL1 PIM1 TM6SF1 SCPEP1 FBLN1 DUSP5 RCN1 LTA4H MMP7 CRABP1 EGR2 CAPG DUSP2 ID1 RGCC PDGFRL
ZNF331 ALDH3B1 JOSD1 NID2 FLT1 BEX3 MAOB MXRA8 PEG10 GJA1 MXRA7 INTS8 GSTM3 HLA-B NDP COL6A1 GSTP1 EHD2 DDAH1 COL16A1 ADGRE5 MTCL1 CA12 MT1F RAB25
PLS3 PLCB3 NR1H2 LGALS3BP NR2F1 SFRP4 TRIM28 TCEAL9 JPT1 CD248 CD83 P4HTM ARMCX3 NRIP3 CTSD CHAC1 DCP2 ARHGAP29 EPCAM SLC16A5 SERPINA1 RCAN2 IER5 ARMCX6 CPM
APOBEC3B HABP2 CXCL8 GABRE OLFML2A MYB SIRT3 MME CA11 SLC2A3 MLPH IRS2 CTSK ADO FCGBP RASSF2 AREG FXYD5 CLDN4 NFKBIE SUPV3L1 KRT18 CLDND1 PDE8A IL2RG
LY75 CKB FNBP1 ACTA2 NOTCH3 GABRP ANXA4 G6PD HILPDA TSPO NIPSNAP2 LSM5 CDC20 SNAP25 PCOLCE VNN1 PECR PRPF4 IGF2BP3 TFRC SIGLEC15 MT1E
